Set: LJP006 BT20 3H-afatinib-1.11
Species: Homo sapiens
Database: Enrichr library LINCS L1000 Chem Pert
Set type: genes differentially expressed after treatment with a drug or compound
Resource: https://clue.io/

Up-regulated or higher (8):
PEX11A, PFKL, PIK3R1, PTCH1, SCYL3, SGCB, TGFBR3, TXNIP

Down-regulated or lower (28):
UPP1 PIH1D1 BEX4 CCND1 TIPARP MMP7 ZBED2 JAG1 EMP1 LYPLA1 MAL CD24 CCN2 FOSB SNAP25 PHLDA2 THBS1 FOSL1 HBEGF CPB1 PHLDA1 FST PLAU DUSP5 TACSTD2
F3 COL11A1 CCN1
